# Cohesin-Runx1 Synergistically Perturbs Looping GSE131581 2

Organism: Homo sapiens
Source: Enrichr library RNAseq Automatic GEO Signatures Human
Set type: genes differentially expressed between conditions of a GEO RNA-seq study

Up-regulated or higher (250):
AKAP1, NUP62, NBPF20, TCF3, ANKRD28, ARHGAP23, ABTB2, GTF2A2, SDC1, ITM2C, RITA1, KEAP1, UQCC2, ALS2, GALNT12, KCNG2, ARSB, TOMM40, TRMT61A, NSFL1C, MLC1, MT-ND1, HPGDS, FABP5P7, LRP4,
PIK3R3, GRWD1, NOG, OAF, ALCAM, U2AF2, HMGN2, CACNA2D1, STMN3, DMWD, WDR77, MANEAL, IL9R, NLN, MTSS2, PIGW, CERS1, ARMC6, SCUBE1, CTTN, NME4, LY86, PSME1, FAM117A, PIK3AP1,
AKAP9, DPH2, NBPF1, HMGB1, TUBB4B, ANKH, GLIPR1, AC002310.11, GATA2, HNRNPL, CDCA7, RAB7B, H6PD, NOL6, VIM, ICOSLG, AC004057.1, NBPF8, AL589743.1, ARL6IP1, ADI1, IRF5, HS6ST1, BTBD6, UBASH3B,
FCGR2A, HPGD, SCD, GNPNAT1, UTP20, ANXA8, MAP3K1, AOAH, DYNLL1, PRG2, SORL1, FCGR1CP, POLR3H, TFRC, OLIG1, MARCKSL1, STAT5B, EIF3B, SMAD3, RCC1, NBPF9, AURKAIP1, CCDC86, ELANE, CALR,
MT-ND3, BEND3, CTD-2207O23.3, SLC2A4RG, TMEM117, PNO1, DMPK, FCGR1A, MRPS26, METTL13, LMNA, TUBA1C, COL4A2, DHCR24, AHNAK, CD320, GNA15, SNTB2, TBXAS1, PPRC1, HSPH1, MT-ND6, DDX1, CNKSR3, NPTX1,
ODC1, UBTF, MAZ, UNG, HNRNPA1P21, UBQLN4, CALM3, IKZF2, AMZ1, MYB, EMILIN2, FAM13B, AP000350.10, GRIP2, PPP1R27, EEF2KMT, PTBP1, CD84, ZBTB12, MDFIC, DEPTOR, KITLG, PRTN3, HMGCS1, ATP13A2,
RTL10, CA8, MYD88, THBS4, PECAM1, PSMD11, TULP4, JPT2, APLP2, SLC25A24, RHEX, GDF1, SVOPL, XPC, PPDPF, TFDP1, POLE4, ASPNAT, ZEB2, FGFR1, TERT, CYP1B1, ATP5MF, HSPB1, CMPK2,
NDUFC2-KCTD14, UCK2, SORD, KCNH2, FXN, GEMIN5, PMVK, UTP4, GAL, NOP16, RRP9, RETREG2, PRKAR1B, STAT5A, RCBTB2, DTYMK, MSI2, ARL4C, PLCG1, WDR4, EFNB2, RUNX2, TSLIG3A, FASN, RP11-77K12.1,
ANKRD33B, SLC45A3, COPRS, JUP, DGKE, ATAD3B, DACH1, TTLL12, NRCAM, SRM, PHB1, DNAJA1, FOXN4, HMGCR, PEBP1, MEPCE, CDC20, VCP, IGFBP4, CTNNA1, P2RY8, GTF3C6, STING1, CLC, SUN1,
GPR85, ISOC2, PITPNC1, FGFBP3, TFEC, ECE1, PRDX1, RP11-844P9.2, RP11-468E2.2, AC013461.1, PDE7B, PRDX4, NR2F2, PXN, CLPTM1L, LPXN, FJX1, HPDL, TM7SF3, GNG4, POLR2A, PLXNA1, TRIM24, AIMP2, MT-ND2

Down-regulated or lower (250):
VLDLR, CLEC5A, SLCO4C1, CCND1, UNC5C, CLIP2, BSDC1, PLCG2, RPS6KA2, CAPG, SH3BP2, CTH, DDIT3, ATP6V1C2, LONP1, SLC1A4, PRKAG1, THEMIS2, CACNA2D4, PCK2, PRRT4, RASA2, ARAP3, CEBPB, MPZ,
AIG1, ITGB7, SMIM14, PKN3, IL2RG, BMF, SYTL1, RP11-383G6.4, MICAL1, PDE4D, NXF3, AKNA, RASSF4, DNHD1, KIF21B, RFLNB, MGAT3, ADGRG3, ALDOC, OLAH, ASPHD2, RP4-742C19.12, IL23R, RETN, SEPTIN1,
UBALD2, ATF5, VEGFA, CCNB1IP1, CLIC4, BPI, FILIP1L, OSCAR, TUBE1, GPT2, PRKCD, TMOD2, CBS, DAPP1, PPP1R15A, DDIT4, SIRPB1, VSIR, HCK, ATF4, SLC1A5, GARS1, ENO1P4, FCRL1, FCN1,
DGKA, S100P, SLFN5, SESN2, WARS1, SERPINB10, SLC3A2, ATP8B4, SPTB, DUSP16, LDLRAD4, CARS1, TRIB3, ERN1, NTSR1, ICA1, IER2, RBCK1, AARS1, LMBR1L, PAG1, PVRIG, MS4A3, ANKRD13D, C12orf75,
TAGAP, C5AR1, TBC1D10C, ASS1, PCYOX1L, CHAC1, FGD4, RETREG1, CDA, ANO8, HSPA13, ARHGAP45, CCND3, BIN2, ABCA7, SH2D3C, CYFIP2, PLCB2, EIF4EBP1, P4HB, HSH2D, SLC38A2, PLCH1, MCU, MARS1,
KRT86, ANK2, HLA-B, AGAP2, TGM5, SERPINB1, SEL1L3, MCEMP1, STAT2, RNASE2, CCL2, GPR84, CCPG1, NDRG1, PPP1R10, FYN, JDP2, OGFRL1, SNTB1, NLRC5, TES, SLC12A6, PSAT1, DUTP6, UNC5B,
GTPBP2, ANXA3, ALOX5, CYP2R1, ITPRIP, SEMA4A, CAPN2, SIRPA, PHF21A, SLC22A15, PLEKHG2, MEF2C, JAG1, TM6SF1, CEBPG, SERPINE2, MTHFD2, TSPAN14, SLC7A11, TMC6, ACAP1, SLC27A2, KRT81, MAP1LC3B, ZNF862,
PGPEP1, ADM2, SLC6A9, PNPLA2, OSBPL6, HLA-C, LAT2, AZI2, PHGDH, UBE2F-SCLY, CDC42SE1, ABTB1, FBXL5, OGT, MLST8, YPEL5, FLI1, QSOX1, MRC2, CDKN1A, SLC38A1, STC2, OSTF1, PRAM1, KDM6B,
RP11-298I3.5, NLRC3, CDKN2D, TARS1, SMPD1, PIK3R5, SARS1, SLC35H1, RHOU, HOXB9, ENO2, TTLL3, RAB43, PNP, CYTH4, SHMT2, EIF1, HERPUD1, TREML2, MMP25, SETD7, KDM7A, RNF41, SEMA4C, TATDN3,
FKBP9, TGFBI, ITGB2, SASH3, RRAGD, EDIL3, DGKD, APOBEC3C, CAMTA2, C11orf21, LMTK3, ALPK1, TCEA2, GDAP1L1, CTSG, ANO9, KLHL6, EPB41L3, ACSS2, ATF3, INPP4B, CRELD2, PFKFB4, WIPI1, CHPF

Study: GSE131581
